# BRD-K17384993

Organism: Homo sapiens
Source: Harmonizome dataset LINCS L1000 CMAP Chemical Perturbation Consensus Signatures
Set type: small molecule perturbation
Association: gene-small molecule associations by differential expression of gene following small molecule perturbation
Measurement: gene expression by L1000 assay

Increased expression (178):
NR4A1, IL18R1, AREL1, RUNX1, GSK3B, KLF13, HTT, EIF4G3, TRIM8, BCAT2, TULP3, IZUMO4, DIAPH2, NCDN, MMP10, SF3B4, TBC1D17, CXCL6, TAL1, PRKN, CEMIP2, SORL1, CXCL1, DENND3, MYCT1,
DNAJB2, TCTA, MTMR10, KCNK12, MMRN1, IRGQ, MBNL2, SF3A2, MAN2A2, IRF2BP1, RPIA, TEX261, SLC25A44, ICE1, SPATA6, UBAP2, RNF123, ARMH3, HARS1, TNFRSF25, PFKFB3, OXCT1, EPB41L3, PDZD8, DDX42,
EDNRB, TNIP1, CREB3L1, LAMP3, BRPF1, MTR, TMEM115, CAPRIN2, CHST12, CELF2, ZNF668, WDTC1, SMC1A, EGR1, EBI3, CIT, EXOC3, GALNT10, ACTN3, FOXJ3, PSORS1C1, PPP4R2, RABGAP1L, MBD1, SRGAP3,
DRAM1, LHPP, ADGRE1, NARS1, ADRA2A, RNF44, ATG101, CXCL2, NR5A1, GP2, TUBG1, RNF187, RBPMS, VEGFD, ARIH1, INTS11, MMP3, SMARCAL1, CCDC25, ARHGAP19, SLC38A10, DNAJB12, STS, RBCK1, TTC38,
IL33R, EXOSC10, LRP2BP, TOP3A, TEK, CCDC33, ADAR, CORO2B, MIS18BP1, REEP4, FAF2, MYG1, DCAF1, DNMT3B, ACTMAP, KCNMB2, UBR4, REG3A, OVGP1, DDX41, FOXO3, TXK, ADGRV1, NRIP1, RRAD,
CLTB, WASL, BTC, AMACR, NCSTN, CELA3A, RORB, SNAPC4, DNAH9, TNFAIP3, APBA3, PLEKHM1, SH2B2, MMP1, WAPL, GALNT6, ABCC5, PPY, VGLL4, CXCL5, STK17A, INPP5K, ABLIM1, SPTAN1, GALC,
REG1B, JMJD4, IFITM2, MIA2, SAP30L-AS1, BBX, MAP4K2, NPHS1, FAM110B, KLHL24, TTBK2, GMPR, PCSK7, POLRMT, DROSHA, KANSL1L, ZBTB7C, UGDH, PF4, PLEKHA5, MTUS1, GMDS, ANGEL2, TFE3, MED13L,
GOT1, GIPC2, TSLIG3A

Decreased expression (243):
MPC2, CTLA4, UGP2, TMEM248, CCKAR, HLA-DPA1, CALU, RPL39L, SELENOT, FCGR2B, PTPRO, ARPC5, NDUFB2, COQ3, MPHOSPH6, EIF3I, PRCP, TMEM14B, LRRC1, MARCHF7, CD180, LAIR1, HLA-DMB, CAPZA2, SDHB,
DUSP12, GNAI3, OMG, LAMTOR5, COMMD10, EZH2, RAG1, COMT, EIF1B, KLHL23, RHEBP1, ANO1, METTL8, MMADHC, KCNN4, SLC29A1, CSRNP3, CUL1, ELP4, ANXA10, SCP2, SLC25A40, POT1, RAB40B, ACTR3B,
DCAF6, PRKCB, GPR37, CHCHD2, DPY19L2P2, MYCBP, TMEM134, RNFT1, NDUFV2, SLC25A24, AP3B1, IGFLR1, FCER2, ADK, TAF12, LHFPL2, PHC3, HNRNPF, ZNF239, CFAP20, L3MBTL1, HLA-DMA, RFPL1S, ZNF816, ZKSCAN7,
PJA1, MED20, CD5, FOLR2, AK2, CDK20, CZIB, ZNF529, PPP1CA, SDHD, RPS8, EIF5, C11orf58, PGGT1B, RANBP1, LGI2, HSBP1, YWHAQ, LGALS9, PDHB, DHRS9, FCGRT, PPA2, SFMBT1, RAB1A,
CYP2C18, GLOD4, SCAMP1, SPCS1, FCMR, PIGC, PLP2, SELENOF, PLCD1, HLA-DRA, GNG5, BTF3, FDX1, CNBP, ABT1, ERCC8, ZNF207, TMED10, PSMA1, TPD52L1, TSPO, CYRIB, SEC14L2, CYTL1, CDC5L,
ZNF426, CAMK2A, ATP1B1, DDT, MAT2B, DCAF10, SEC23A, HACD1, SLC25A12, RPS16, TGIF1, SPOP, ASPH, HNRNPC, STK32B, RALB, AK5, CRMP1, UQCRC2, TLR2, PITX1, STYXL1, EPCAM, SSBP1, DPH5,
MFN1, CRIP1, CCL13, HLA-DRB6, OARD1, PTAFR, MLH1, IMPDH1, PRKRA, PSMB2, SCD5, DAZAP2, CNIH1, PRKACB, N4BP2L1, ATRAID, CORO2A, AMZ2, HSD17B2, APOBEC3C, PDGFC, CENPN, PSMA2, MARCHF5, ADRB3,
LAMTOR3, H2BC9, DYNC1I2, ABCC3, CTAGE9, TPK1, ZBTB35, DYNLT1, RGS10, GIN1, LINC00472, PSMB1, GPX7, MAD2L1BP, MMP11, NCKAP1L, PEX7, RFC4, PPCS, TOX3, ATP5PB, UNC5B, FN3KRP, LARP7, OR5I1,
FMOD, NDUFB5, PDCD10, HLA-DRB1, MARCHF1, POLR1C, GLIPR1, ETNPPL, MS4A4A, GSTO1, GDI2, NIPSNAP2, TWSG1, HDHD5, AGK, HNMT, QRSL1, ADPRM, HMGN1, CD52, NSA2, EIPR1, PRDX3, MRPS33, CACNB2,
OXSM, PTGES3, PTP4A1, DBR1, NUP205, ZNF571, MS4A6A, ETFA, NARS2, ATG12, ACOT13, ZMYND11, MYOC, ITPR1, DNASE2B, RNF13, PAQR4, MDH2
